LJP009 HA1E 24H-PD-0325901-10
Homo sapiens, Enrichr library LINCS L1000 Chem Pert

Set type: genes differentially expressed after treatment with a drug or compound
Resource: https://clue.io/

Up-regulated or higher (27):
- SFTPB (surfactant protein B)
- FOLR1 (folate receptor alpha)
- ENDOD1 (endonuclease domain containing 1)
- HLA-DPA1 (major histocompatibility complex, class II, DP alpha 1)
- PTX3 (pentraxin 3)
- CD47 (CD47 molecule)
- SVIL (supervillin)
- RFX5 (regulatory factor X5)
- H1-2 (H1.2 linker histone, cluster member)
- RPS11 (ribosomal protein S11)
- MX1 (MX dynamin like GTPase 1)
- TPD52L1 (TPD52 like 1)
- DEPTOR (DEP domain containing MTOR interacting protein)
- PDZK1 (PDZ domain containing 1)
- MALL (mal, T cell differentiation protein like)
- HLA-DMA (major histocompatibility complex, class II, DM alpha)
- NEFL (neurofilament light chain)
- NUPR1 (nuclear protein 1, transcriptional regulator)
- NMU (neuromedin U)
- SFTPC (surfactant protein C)
- STAT1 (signal transducer and activator of transcription 1)
- IFI27 (interferon alpha inducible protein 27)
- HMGA2 (high mobility group AT-hook 2)
- CNN1 (calponin 1)
- SFTPA2 (surfactant protein A2)
- FDFT1 (farnesyl-diphosphate farnesyltransferase 1)
- EFNB2 (ephrin B2)

Down-regulated or lower (34):
- SLC25A6 (solute carrier family 25 member 6)
- TBX3 (T-box transcription factor 3)
- PHLDA1 (pleckstrin homology like domain family A member 1)
- GLRX (glutaredoxin)
- BZW2 (basic leucine zipper and W2 domains 2)
- SLC16A3 (solute carrier family 16 member 3)
- CD99 (CD99 molecule (Xg blood group))
- BSG (basigin (Ok blood group))
- NETO2 (neuropilin and tolloid like 2)
- ABLIM1 (actin binding LIM protein 1)
- HSP90AB1 (heat shock protein 90 alpha family class B member 1)
- MAN1C1 (mannosidase alpha class 1C member 1)
- CD24 (CD24 molecule)
- DACH1 (dachshund family transcription factor 1)
- RFTN1 (raftlin, lipid raft linker 1)
- IPO13 (importin 13)
- LXN (latexin)
- FBN2 (fibrillin 2)
- CD44 (CD44 molecule (IN blood group))
- WFDC1 (WAP four-disulfide core domain 1)
- ENOPH1 (enolase-phosphatase 1)
- CORO1A (coronin 1A)
- IFITM3 (interferon induced transmembrane protein 3)
- FLRT2 (fibronectin leucine rich transmembrane protein 2)
- GPI (glucose-6-phosphate isomerase)
- TSPAN4 (tetraspanin 4)
- GPATCH8 (G-patch domain containing 8)
- F3 (coagulation factor III, tissue factor)
- MSLN (mesothelin)
- DNAJB6 (DnaJ heat shock protein family (Hsp40) member B6)
- RGCC (regulator of cell cycle)
- ADAM9 (ADAM metallopeptidase domain 9)
- CCND2 (cyclin D2)
- PLEKHA5 (pleckstrin homology domain containing A5)
